Organism: Homo sapiens
Source: Harmonizome dataset CMAP Signatures of Differentially Expressed Genes for Small Molecules
Set type: small molecule perturbation
Association: gene-small molecule associations by differential expression of gene following small molecule perturbation
Measurement: gene expression by microarray

Increased expression (98):
- AAK1 (AP2 associated kinase 1)
- ABCG4 (ATP binding cassette subfamily G member 4)
- ADCY9 (adenylate cyclase 9)
- ADD2 (adducin 2)
- AKAP8L (A-kinase anchoring protein 8 like)
- ANGPTL2 (angiopoietin like 2)
- ARHGEF4 (Rho guanine nucleotide exchange factor 4)
- ARMCX2 (armadillo repeat containing X-linked 2)
- ARSD (arylsulfatase D)
- ATF7IP (activating transcription factor 7 interacting protein)
- BGN (biglycan)
- BTRC (beta-transducin repeat containing E3 ubiquitin protein ligase)
- CASP1 (caspase 1)
- CASP10 (caspase 10)
- CCDC170 (coiled-coil domain containing 170)
- CDHR2 (cadherin related family member 2)
- CEACAM7 (CEA cell adhesion molecule 7)
- CHN2 (chimerin 2)
- CIC (capicua transcriptional repressor)
- CLDN16 (claudin 16)
- COL14A1 (collagen type XIV alpha 1 chain)
- COL17A1 (collagen type XVII alpha 1 chain)
- CPLANE1 (ciliogenesis and planar polarity effector complex subunit 1)
- CSNK1E (casein kinase 1 epsilon)
- CTNS (cystinosin, lysosomal cystine transporter)
- CXCR6 (C-X-C motif chemokine receptor 6)
- CYP2A7 (cytochrome P450 family 2 subfamily A member 7)
- DAGLA (diacylglycerol lipase alpha)
- DBT (dihydrolipoamide branched chain transacylase E2)
- DGCR5 (DiGeorge syndrome critical region gene 5)
- DMP1 (dentin matrix acidic phosphoprotein 1)
- DNAJB12 (DnaJ heat shock protein family (Hsp40) member B12)
- EDA (ectodysplasin A)
- EFNB3 (ephrin B3)
- ELOA2 (elongin A2)
- FBXO40 (F-box protein 40)
- FKBP6 (FKBP prolyl isomerase family member 6 (inactive))
- FLT3LG (fms related receptor tyrosine kinase 3 ligand)
- GALR3 (galanin receptor 3)
- GLRA1 (glycine receptor alpha 1)
- GRM7 (glutamate metabotropic receptor 7)
- HDAC11 (histone deacetylase 11)
- HESX1 (HESX homeobox 1)
- HFE (homeostatic iron regulator)
- HIP1 (huntingtin interacting protein 1)
- IFFO1 (intermediate filament family orphan 1)
- IL21R (interleukin 21 receptor)
- IRF8 (interferon regulatory factor 8)
- IRX5 (iroquois homeobox 5)
- ITGB1 (integrin subunit beta 1)
- KCNAB1 (potassium voltage-gated channel subfamily A regulatory beta subunit 1)
- KIF1A (kinesin family member 1A)
- LARP4B (La ribonucleoprotein 4B)
- MAPK8IP3 (mitogen-activated protein kinase 8 interacting protein 3)
- MARK1 (microtubule affinity regulating kinase 1)
- MLXIP (MLX interacting protein)
- MMP24 (matrix metallopeptidase 24)
- MORN1 (MORN repeat containing 1)
- NEU3 (neuraminidase 3)
- NMBR (neuromedin B receptor)
- NPHS1 (NPHS1 adhesion molecule, nephrin)
- NUDC (nuclear distribution C, dynein complex regulator)
- NUP214 (nucleoporin 214)
- OAS1 (2'-5'-oligoadenylate synthetase 1)
- OPCML (opioid binding protein/cell adhesion molecule like)
- OR2B6 (olfactory receptor family 2 subfamily B member 6)
- PAK5 (p21 (RAC1) activated kinase 5)
- PAX4 (paired box 4)
- PITX1 (paired like homeodomain 1)
- PKP4 (plakophilin 4)
- POU2F2 (POU class 2 homeobox 2)
- POU5F1B (POU class 5 homeobox 1B)
- PPIL2 (peptidylprolyl isomerase like 2)
- PRUNE2 (prune homolog 2 with BCH domain)
- RAP2A (RAP2A, member of RAS oncogene family)
- RGS3 (regulator of G protein signaling 3)
- RIMS3 (regulating synaptic membrane exocytosis 3)
- RPL10L (ribosomal protein L10 like)
- RUNX1 (RUNX family transcription factor 1)
- SCGN (secretagogin, EF-hand calcium binding protein)
- SKAP1 (src kinase associated phosphoprotein 1)
- SORBS2 (sorbin and SH3 domain containing 2)
- SP110 (SP110 nuclear body protein)
- SPATA6 (spermatogenesis associated 6)
- SPOCK2 (SPARC (osteonectin), cwcv and kazal like domains proteoglycan 2)
- SPTBN2 (spectrin beta, non-erythrocytic 2)
- SPTBN5 (spectrin beta, non-erythrocytic 5)
- SRSF7 (serine and arginine rich splicing factor 7)
- SSTR2 (somatostatin receptor 2)
- TCF3 (transcription factor 3)
- TCP11L1 (t-complex 11 like 1)
- TGFBI (transforming growth factor beta induced)
- TNPO2 (transportin 2)
- TOP3B (DNA topoisomerase III beta)
- UPK3B (uroplakin 3B)
- VGLL3 (vestigial like family member 3)
- ZNF440 (zinc finger protein 440)
- ZNF500 (zinc finger protein 500)

Decreased expression (98):
ALDH3A1, ANKRD13C-DT, APLP1, APOL6, ARHGAP24, ARHGEF1, B3GNT3, BEX4, C1orf105, C1QTNF1, C1RL, CBX4, CNIH3, COPS7B, CORO1A, CORT, CPEB1, CTSF, CYP7B1, DCLRE1A, EFNA3, ERF, EXOC6B, FARP2, FIRRM,
FKBP10, FMO4, FRS3, FSTL3, GATAD2A, GLCE, GLS2, GNG4, GNL1, GPX2, H4C4, HELZ, HYAL3, IFI44L, IFNA17, ITK, KCNS3, KMT5A, KRT86, KRT9, LINS1, LOC729164, LRP5, LRRK1, MACF1,
MAGEA5P, MANBA, MAP3K20, MAST3, METTL25B, MOGS, MOXD1, MTHFD2L, MTNAP1, MUC3A, NPFFR1, NPR3, NR1H3, NUDT6, OTUD3, PCOLCE, PDE12, PHC1, PIM1, PLAC1, PLAC8, PLXNA3, POM121, PRR3, PSKH1,
QSER1, RAB11FIP1, RGCC, RNF2, SCARA3, SCG5, SH3TC2, SLC37A1, SLC39A1, SNHG3, STARD3, TLN1, TM6SF1, TNFRSF14, TOR3A, TRIM45, WNT7A, ZNF197, ZNF212, ZNF324, ZNF442, ZNF76, ZNF768

Gene list: skimmianine-5766
